Organism: Homo sapiens
Source: Harmonizome dataset NIBR DRUG-seq U2OS MoA Box Gene Expression Profiles
Set type: drug perturbation
Association: gene-drug perturbation associations by differential expression of gene following drug perturbation
Measurement: gene expression by RNA-seq

Increased expression (9):
- RPS15A (ribosomal protein S15a)
- NPC2 (NPC intracellular cholesterol transporter 2)
- UQCRQ (ubiquinol-cytochrome c reductase complex III subunit VII)
- IL34 (interleukin 34)
- ATP6V0B (ATPase H+ transporting V0 subunit b)
- ID3 (inhibitor of DNA binding 3)
- COL11A2 (collagen type XI alpha 2 chain)
- C12orf57 (chromosome 12 open reading frame 57)
- MYL2 (myosin light chain 2)

Decreased expression (7):
RPS7, JPT1, KATNB1, PSPH, ALDH16A1, RBM48, FDX2

Set: BD-97-PP33_10uM
Dose=10uM, Sonlicromanol (Novartis, 72710875)
Link: https://pubchem.ncbi.nlm.nih.gov/compound/72710875
